AA-81-IB40_0.1uM
Homo sapiens, Harmonizome dataset NIBR DRUG-seq U2OS MoA Box Gene Expression Profiles

Dose=0.1uM, 3-amino-N-[3-(4-aminopiperidin-1-yl)pyridin-2-yl]-6-[3-(trifluoromethoxy)pyridin-2-yl]pyrazine-2-carboxamide, Kinase inhibitors;PKC inhibitor targeting PRKCA, PRKCQ, PRKCB, PRKCD, PRKCE (Novartis, 118873207)

Link: https://pubchem.ncbi.nlm.nih.gov/compound/118873207
Set type: drug perturbation
Association: gene-drug perturbation associations by differential expression of gene following drug perturbation
Measurement: gene expression by RNA-seq

Increased expression (12):
- PPDPF (pancreatic progenitor cell differentiation and proliferation factor)
- RHOG (ras homolog family member G)
- ARMC12 (armadillo repeat containing 12)
- RPL10A (ribosomal protein L10a)
- MYH6 (myosin heavy chain 6)
- MANBAL (mannosidase beta like)
- GBP5 (guanylate binding protein 5)
- RPLP0 (ribosomal protein lateral stalk subunit P0)
- RPL35 (ribosomal protein L35)
- HSP90AB1 (heat shock protein 90 alpha family class B member 1)
- ERGIC3 (ERGIC and golgi 3)
- LGALS3BP (galectin 3 binding protein)

Decreased expression (2):
COX6A1 DHRS2
